Gene list: Up-regulated Genes In Cerebellum Of N171-82Q Mice GSE107613
Species: Mus musculus
Database: Enrichr library HDSigDB Mouse 2021
Study: GSE107613
Set type: gene signatures collected for Huntington's disease research
Resource: https://www.hdinhd.org/

Genes (56):
- Aff2 (AF4/FMR2 family, member 2)
- Ankdd1a (ankyrin repeat and death domain containing 1A)
- Ankrd44 (ankyrin repeat domain 44)
- Ano5 (anoctamin 5)
- Ascc2 (activating signal cointegrator 1 complex subunit 2)
- Atad2b (ATPase family, AAA domain containing 2B)
- Brinp3 (bone morphogenetic protein/retinoic acid inducible neural specific 3)
- Cacna2d1 (calcium channel, voltage-dependent, alpha2/delta subunit 1)
- Cdh10 (cadherin 10)
- Csmd2 (CUB and Sushi multiple domains 2)
- Csmd3 (CUB and Sushi multiple domains 3)
- Dscam (DS cell adhesion molecule)
- Epha5 (Eph receptor A5)
- Epha7 (Eph receptor A7)
- Eps8 (EGFR pathway substrate 8)
- Erbb4 (erb-b2 receptor tyrosine kinase 4)
- Fgf5 (fibroblast growth factor 5)
- Fstl5 (follistatin-like 5)
- Fxyd6 (FXYD domain-containing ion transport regulator 6)
- Gprin3 (GPRIN family member 3)
- Igsf10 (immunoglobulin superfamily, member 10)
- Kcnk2 (potassium channel, subfamily K, member 2)
- Lgr5 (leucine rich repeat containing G protein coupled receptor 5)
- Lrp1b (low density lipoprotein-related protein 1B)
- Lrrc7 (leucine rich repeat containing 7)
- Lurap1l (leucine rich adaptor protein 1-like)
- Mal2 (mal, T cell differentiation protein 2)
- Marcks (myristoylated alanine rich protein kinase C substrate)
- Minar1 (membrane integral NOTCH2 associated receptor 1)
- Muc15 (mucin 15)
- Necab1 (N-terminal EF-hand calcium binding protein 1)
- Nfya (nuclear transcription factor-Y alpha)
- Nlgn1 (neuroligin 1)
- Nol4 (nucleolar protein 4)
- Nrg3 (neuregulin 3)
- Nsg2 (neuron specific gene family member 2)
- Oprl1 (opioid receptor-like 1)
- Parva (parvin, alpha)
- Pcdh11x (protocadherin 11 X-linked)
- Pcdhb2 (protocadherin beta 2)
- Pde3a (phosphodiesterase 3A, cGMP inhibited)
- Plppr1 (phospholipid phosphatase related 1)
- Ppp1r14c (protein phosphatase 1, regulatory inhibitor subunit 14C)
- Prdm8 (PR domain containing 8)
- Prnp (prion protein)
- Rgs9 (regulator of G-protein signaling 9)
- Rit2 (Ras-like without CAAX 2)
- Scn3b (sodium channel, voltage-gated, type III, beta)
- Sdk1 (sidekick cell adhesion molecule 1)
- Sfrp4 (secreted frizzled-related protein 4)
- Slc44a5 (solute carrier family 44, member 5)
- Slitrk3 (SLIT and NTRK-like family, member 3)
- Sync (syncoilin)
- Syndig1l (synapse differentiation inducing 1 like)
- Synpr (synaptoporin)
- Trpc6 (transient receptor potential cation channel, subfamily C, member 6)
